LJP006 HT29 24H-dasatinib-0.12
Homo sapiens, Enrichr library LINCS L1000 Chem Pert

Set type: genes differentially expressed after treatment with a drug or compound
Resource: https://clue.io/

Up-regulated or higher (75):
TFF3, DNAJB2, RNASE4, IRS2, MICAL2, CXCL14, CTSB, FOXO4, LYN, MINDY1, SPINK1, GPX2, SAT1, RNF128, SYBU, CYP1B1, GRIA2, SGK1, QPCT, LGMN, TSPAN3, MYO6, HPGD, TST, BASP1,
RARRES1, IFI6, USH1C, LPP, MSRB2, MTMR11, PEBP1, VCAN, CYBA, CCND2, ERBB3, GSN, MFAP5, OLFM4, CEACAM6, PTPRM, MAF, TNFSF10, FAXDC2, MYH11, SOX4, SRRM2, LCN2, GPNMB, MVP,
VLDLR, KRT20, PRAME, DNAJC12, TSC22D1, VIM, PBXIP1, TFF1, TXNIP, C3, TOX3, FOLR1, LGR5, CHGB, PDZK1IP1, NCAM1, TRIM2, CST3, STXBP1, CD24, CTTN, MAFB, MMP7, ERBB2, CDH17

Down-regulated or lower (38):
- TGFB1 (transforming growth factor beta 1)
- POLE2 (DNA polymerase epsilon 2, accessory subunit)
- ARG2 (arginase 2)
- SRM (spermidine synthase)
- CREB1 (cAMP responsive element binding protein 1)
- SSBP2 (single stranded DNA binding protein 2)
- IL13RA2 (interleukin 13 receptor subunit alpha 2)
- ENO1 (enolase 1)
- ENPP2 (ectonucleotide pyrophosphatase/phosphodiesterase 2)
- CA2 (carbonic anhydrase 2)
- EFEMP1 (EGF-like fibulin extracellular matrix protein 1)
- RGCC (regulator of cell cycle)
- ITGAE (integrin subunit alpha E)
- COL1A2 (collagen type I alpha 2 chain)
- KLK8 (kallikrein related peptidase 8)
- SPP1 (secreted phosphoprotein 1)
- COL6A1 (collagen type VI alpha 1 chain)
- PLIN2 (perilipin 2)
- PKIA (cAMP-dependent protein kinase inhibitor alpha)
- CTNNAL1 (catenin alpha like 1)
- MUC16 (mucin 16, cell surface associated)
- TFRC (transferrin receptor)
- UPP1 (uridine phosphorylase 1)
- LYPD1 (LY6/PLAUR domain containing 1)
- BCAT1 (branched chain amino acid transaminase 1)
- CHI3L1 (chitinase 3 like 1)
- CDC25A (cell division cycle 25A)
- PRIM1 (DNA primase subunit 1)
- THY1 (Thy-1 cell surface antigen)
- HOXB2 (homeobox B2)
- NID1 (nidogen 1)
- GRB7 (growth factor receptor bound protein 7)
- NMU (neuromedin U)
- SCGB2A2 (secretoglobin family 2A member 2)
- LRRC17 (leucine rich repeat containing 17)
- SCGB1D2 (secretoglobin family 1D member 2)
- HPRT1 (hypoxanthine phosphoribosyltransferase 1)
- PBK (PDZ binding kinase)
